Organism: Homo sapiens
Source: ChEA3 benchmark signatures
Content: genes that go down after a single transcription factor is knocked out, knocked down or overexpressed (GEO study)

Genes (341):
ABCC4, ACY1, ADAM2, ADAMTS1, ADGRG6, ADI1, ADRA2A, AHCY, AHSA1, AIDA, AMD1, AMZ2, ANP32B, AP3S1, APOO, AR, ARG2, ARL6IP1, ATP1B1, ATP5IF1, ATP5MC1, ATP6V0E2, ATP6V1F, BANF1, BARD1,
BCHE, BLOC1S6, BTG1, BUB1B, BZW2, C1QBP, CAPNS1, CBX3, CCNB1, CCNG1, CDH1, CDIPT, CDK1, CDK4, CERS2, CHCHD10, CIAO2B, CKS1B, CKS2, CMC2, CNIH1, COX4I1, COX8A, CPNE3, CREG1,
CRNDE, CS, CUEDC2, CYCS, DAD1, DAG1, DANCR, DARS1, DDC, DDIT4, DDX21, DEK, DIO1, DUT, EBPL, EEF1B2, EI24, EIF3E, EIF3H, EIF3I, EIF4B, EMB, ENDOD1, ENOPH1, EPB41L4A-AS1,
EPRS1, FAM174A, FAM216A, FBL, FOXA1, FOXO3, GAGE12C, GAGE12E, GAGE12I, GAGE5, GAGE8, GAS5, GASK1B, GCSHP5, GINS1, GLRX5, GNL3, GOLGA7, GOLPH3L, GOT2, GRB10, GSTO1, GTF3A, GULP1, H2AZ1,
H2BC21, H4C3, HACL1, HINT2, HLTF, HMGB2, HMGN1, HMGN4, HMMR, HNRNPA1, HSP90AB1, HSPD1, HSPE1, ILF2, IMPDH2, JTB, KCNN2, KIF5B, KLK3, KPNA2, LCP1, LDHA, LDHB, LINC01003, LPCAT1,
LRRN1, LSM4, LUZP6, MAD2L1, MAL2, MANEA, MAOA, MAP1B, MB, MCCC2, MCM2, MELK, MICOS10, MIF, MIMS2, MIR1244-3, MLEC, MME, MOAP1, MPLKIP, MRPL3, MRPL32, MRPL33, MRPL36, MRPS24,
MT2A, MTCH1, MTCH2, MXI1, MYC, NAE1, NAP1L1, NDUFB5, NDUFV2, NELFCD, NETO1, NHP2, NIPSNAP3A, NME1, NME1-NME2, NOA1, NOLC1, NPDC1, NPM1, NSA2, NUP93, NUSAP1, OAZ1, ODC1, OLA1,
PABPC3, PABPC4, PAICS, PBK, PCLAF, PCNA, PCNP, PDZD11, PEG3, PFN2, PHB2, PIGP, PIGY, PKIB, PKM, PLA2G2A, PLGRKT, PLPP1, POLD2, POLR2G, POLR2J, POM121C, POP5, PPA1, PPIB,
PPIF, PPP1CC, PPT1, PRAC1, PRC1, PRDX2, PRDX4, PRKACB, PRKD1, PRMT1, PRMT6, PRR34-AS1, PRUNE2, PTDSS1, PTMA, PTMAP5, PTP4A2, PTTG1, RAB13, RACGAP1, RAD23B, RAN, RBBP7, RCC2, RCN2,
RDH11, RFC4, RLN1, RLN2, RNPS1, RPA3, RPL12, RPL13A, RPL14, RPL18, RPL18AP3, RPL19, RPL22, RPL22L1, RPL23, RPL26, RPL32, RPL36A, RPL4, RPL8, RPLP2, RPS12, RPS14P3, RPS15, RPS25,
RPS29, RPS3, RPS5, RPS8, RPS9, RRM1, RRM2, RUMY4, RUVBL1, SCARB2, SDR39U1, SEC11A, SELENOF, SESN1, SET, SETP4, SF3B5, SLBP, SLC25A5, SLC25A6, SLC30A4, SLC37A3, SLC38A1, SLC44A1, SLIRP,
SMCO4, SNHG1, SNHG16, SNHG19, SNHG6, SNHG8, SNRNP25, SNRPD1, SNRPD2, SNRPF, SNRPG, SORD, SOX4, SPON2, SRM, SRP9, SSR1, SSR2, STEAP2, STOML2, SUMO1, SUMO2, SVIP, SYT4, TCP1,
TFPI, TKT, TM2D2, TMEM123, TMEM138, TMEM147, TMEM14C, TMEM179B, TMEM181, TMEM38B, TMEM97, TMX2, TOMM20, TOMM5, TOMM7, TSPAN13, TSTD1, TUBA1A, TUBA1B, TUBA1C, TUBG1, TXN, TXNIP, TYMS, UAP1,
UBE2E3, UBE2M, UBE2S, UBE2T, UGT2B15, UGT2B17, UGT2B28, UXT, VPS25, VTA1, WSB2, XPOT, YBX1, YWHAG, ZFAS1, ZWINT

Experiment: AR KD HUMAN GSE22483 CREEDSID GENE 2194 DOWN
